Organism: Homo sapiens
Source: Enrichr library L1000 Kinase and GPCR Perturbations
Set type: genes differentially expressed after knockdown, knockout, mutation or overexpression of the named gene
Resource: https://clue.io/

Up-regulated or higher (300):
ZNF550, KCNK15, KCNMA1, DLX4, RARA, MTIF2, SYN2, CLEC4E, ITSN1, GJB4, B9D1, LOC100131298, GSTT4, TUBGCP4, FN3K, MC2R, KCNB1, COX7A2, MTERF1, LIPA, HS6ST1, DNAI4, HTR7P1, CFP, DDX28,
SUPT7L, SIRT6, HYMAI, ALPK1, CBX4, CACNA1I, ST8SIA1, COIL, KCNA4, NCK1, BRD7, EFCAB11, PAX3, CCDC7, TRADD, GJC1, GOT1, WASHC3, LMBR1L, TSSK2, TBL1XR1, TTPAL, OR7E156P, SLC66A3, PRKCQ,
HOXB1, KCTD20, AQP9, ZNF460, TBC1D2B, HHLA2, LOC100287590, ATP6V0A2, CST5, ST8SIA2, CELF1, RBBP9, FNDC11, SEPTIN2, PSMA6, DNAAF11, ACTR8, TOP3B, HCRTR1, RPS4X, HERC4, KERA, FRMD1, C11orf71, CAPN10,
HIRA, SLC6A15, NDOR1, CD244, COQ7, G3BP1, SMG7, IFNA16, CCDC57, NDUFV1, UNC5C, TSNAXIP1, PIAS2, AMZ2, MBOAT7, KLF12, EHF, IFT27, NR2C2, MRPS22, SDHD, DOCK5, MAGEA8, KIZ, BTG2,
PTENP1, FLJ13224, MACROH2A1, HSF2BP, GADD45A, P2RY6, CDK16, CD1D, USP34, SDC1, CRYBA2, SRSF1, RBMXL2, KPNA5, ATG7, ADCY2, LRIT1, LILRP2, KIF25-AS1, SMARCA5, ZEB2, TBCCD1, BFAR, LZTFL1, CNOT8,
SMIM8, UBA6, CCHCR1, SEC16A, TRNAU1AP, NCBP1, GUK1, VNN3P, FYN, SNX29, MFSD6, GFRA3, C10orf95, CAPZA1, ENPP1, NOSIP, CD1B, PLA2G10, THOC2, USP11, BRD1, KCNJ5, CFLAR, LCMT2, RPS18,
EID1, HNRNPF, STAM2, G6PC2, CPLANE2, DUS2, TXNDC9, REG1CP, SPATA6, CREG1, B4GALT6, EPPIN, RHPN1-AS1, CAPN11, THAP1, PELO, AP3B1, LOC729164, KIN, HOXA3, IFNA5, MAGIX, CCT8, ZNF215, GRM2,
STX2, MAPRE1, GNA13, ACOXL, ZNF613, MAPK8IP1, FBXO38, NFKB2, DBH, PRY, TAS2R16, SUPT16H, TREX2, SLC9A3, AZGP1P1, EMC3, ZNF518A, TEKT2, PPP2R5C, CPNE1, IL27RA, CLEC10A, KATNA1, TEX12, RBM15B,
POM121L2, ARL2BP, DLAT, DRG1, PJA2, CLOCK, KCNE2, RPL35A, LPO, CCT6B, GSPT2, CYP19A1, GTPBP10, ASH1L, GEMIN8, MRPS15, MSL3, PURA, CA6, PCIF1, GSTA3, DVL2, DDR1-DT, PDE6A, SNAPC3,
PSMC3IP, TEP1, DHX58, MTTP, SCNM1, LDLR, ZNF3, STXBP1, CLCA3P, HSPBP1, TRMT9B, OTOF, LOC100131510, NCAPH2, MICOS10P1, HCK, CPA2, PAX1, CFAP46, ELMO3, RACK1, CFTR, HMGN4, COL4A4, AVPR1A,
MSMO1, MCM3AP-AS1, MTNR1A, MAP2K7, SLC2A8, GNG13, F2RL2, CDC37, ZNF701, OR7C1, MRTFB, GULP1, CNOT9, NSA2, OSBPL9, OPRM1, NXPE4, DNAJC7, ADRB1, MRNIP, SRP19, TBC1D22B, ACTB, ULBP1, RGS14,
DPP6, DLGAP1, LYRM1, SIGLEC1, ZBED4, FBXW11, CEP43, RFX1, RPL41, DMRT1, VPS33A, HES1, PRMT7, GPX5, PPP1R14D, CNGA1, FLT1, NOCT, ZNF197, FAM224A, PRDM10, ZNF33B, NPR3, AMELX, CNTNAP3B

Down-regulated or lower (300):
PPIP5K1, PIP4K2A, ETV5, UBOX5, ATAD5, CNIH3, SHARPIN, KCTD2, BCL2, CYBC1, HMX1, NTN3, MATK, CABP2, IGLV2-23, ST7, NPHP4, CIITA, GRWD1, CACNA1G, CASKIN2, RAPSN, SLC25A10, CTDSPL, OGDH,
STMN1, SETD4, USP19, HIVEP3, ZNF862, CHRNA10, GTF3C1, MEF2D, SBSPON, DSG1, NXPH3, FBXO42, TRMT1, VEGFC, NOL9, TRPM3, SPG21, LIMK1, LAT2, SNTB2, MNDA, SARDH, DCHS2, BAZ1B, FOXJ3,
MBD3, SNU13, KLHDC10, HS3ST1, BRF1, PCSK7, TNFRSF21, MYL10, CILK1, GDF15, NEURL1, MYH14, RAB3A, ERCC2, DPF2, DOCK6, PYCR3, NUDT7, TRMO, ENOSF1, GPD1L, SCAND2P, KCNH1, MC1R, ZBP1,
DENND4A, SGMS1, H3-4, LOC399491, GRIP2, RXRA, SLC25A44, SDHB, RAB3IL1, BID, GALNT10, NUP205, BMP8A, FBXW4P1, SLC66A1, FKBP6, DNM2, NAT9, POMP, TMED5, FAT1, PLA2G3, CTDSP1, JMJD7, ETV1,
CORO7, CAMSAP1, KRT23, OPRD1, ADCY1, ZNF266, MED16, VSX1, TCP10L3, AFF2, MEF2A, ZNF358, TXNRD2, ADARB2, PARD3, ADGRL1, PPARD, SEMA4G, PLEKHM2, FKBP2, HRH3, SF3A3, B4GALT7, AP3S2, CAPZB,
NEU1, FLCN, SLC9A5, KRT19P2, HTR6, MMP8, TSR2, P4HB, TMEM94, IMPDH2, DNAJC8, PKP1, PRL, PAX5, SIRAL2, ASIC4, VDAC2, PUM3, CHPF2, MEGF6, KCNK10, SLC25A42, C1orf50, PGC, SMG5,
H2AZ2, RBM17, RPL7A, EMX1, HIF1AN, DST, TRIB1, NECTIN1, THUMPD2, ATXN1, DDR1, SOCS3, ASIC1, HDAC6, SEMA3B, WDR59, SLC44A1, RPL18, LMNB2, GRN, KIF15, CNNM3, CACNA1H, H4C2, RNH1,
ZZEF1, CRY2, POLA1, WARS2, CD226, LCAT, DDX46, KCNK7, LIM2, DPY19L1, GDAP1L1, CPLX2, LINC01711, HR, LOC145678, DDOST, NPAS3, TBX4, KCNA5, RPS13, PAAF1, CPSF4, SLC7A5, PEX1, KRT83,
FAM3A, DPY19L1P1, NCF1C, NPLOC4, SCML1, MED8, NRIP1, TINF2, DOP1B, ZNF282, CHRD, H4C4, MTA1, ACHE, OGDHL, ADARB1, CCDC134, ZNF771, LTK, TFR2, ENOPH1, BLM, MGAT3, NCOR2, MAP4K2,
EXTL3, CCDC25, ZNF783, NAA80, DYNC1LI1, CCDC9, LMF1, NHERF4, TMPRSS5, NRP1, RPL39, ATAD3A, PIWIL2, UBR4, FAAP100, CAT, POLR2A, MTMR9, ZMYM3, MAPK13, NYX, GTPBP1, ARCN1, SEL1L, PPIE,
NEDD4, ACAD10, KCNAB3, REEP2, NBR2, EDEM1, PCYT1B, MBD4, SNX1, THRA, STX4, TRIM66, FAM168A, FER1L4, UBR5, OSBPL10, TAF2, CDH22, PSD, PIK3R1, DBP, BAD, AAGAB, TNK1, DICER1,
RAG2, B4GALT2, MAP6D1, ZNF408, ZNF335, AP5Z1, PMS1, SFT2D2, SHPK, SCNN1A, CCDC85B, CEMIP2, SIGLEC8, G6PC1, EXOSC7, TCL6, GRIA4, ICE2, CHRNG, GPR25, CRYAA, ATMIN, NPAS1, ENTR1, MGAT1

Gene list: CELSR2 knockdown 96h HEPG2
